AC-45-EE32_1uM
Homo sapiens, Harmonizome dataset NIBR DRUG-seq U2OS MoA Box Gene Expression Profiles

Dose=1uM, 3-Hydroxy-15-methyl-2-(13-methyltetradecanoylamino)hexadecane-1-sulfonic acid (Novartis, 85090700)

Link: https://pubchem.ncbi.nlm.nih.gov/compound/85090700
Set type: drug perturbation
Association: gene-drug perturbation associations by differential expression of gene following drug perturbation
Measurement: gene expression by RNA-seq

Increased expression (11):
TIMM8B, MYL6, NME1-NME2, EIF3H, RPS29, UQCR10, TNNT1, C12orf57, COX7C, VIM, BOLA2B

Decreased expression (1):
SRPK1
